Organism: Homo sapiens
Source: Enrichr library LINCS L1000 Chem Pert
Set type: genes differentially expressed after treatment with a drug or compound
Resource: https://clue.io/

Up-regulated or higher (89):
GPNMB, GBP2, PILRB, MAGEA3, ACLY, HLA-DQA1, FOLH1, TMSB15A, MLPH, CFB, ST6GALNAC2, RALGDS, MUC16, PRKACB, GNAI1, RGS2, GRAMD1C, CDK19, BACE2, CPD, GHR, CCL19, ATP11B, SELENOP, NBPF10,
PIK3IP1, MXI1, MYO6, BHLHE41, IRS2, TPP1, NEAT1, MAN2A1, ABCC5, IFRD2, ABHD4, IGHM, BPIFA1, RGS1, HECA, PTCH1, CP, MT1G, CES1, KLHL24, RGS5, TSPAN1, RRAGD, ERBB4, KDM3A,
ANKRD36B, BGN, ANKRD10, BCL6, CLEC2B, CHI3L1, YPEL5, NDRG1, MT1X, DEPP1, AKAP8L, AZGP1, PDE4B, NUPR1, PRSS21, GAA, TSC22D3, GABARAPL1, EPHA3, STK39, NNMT, SAT1, IFI16, IGF2BP3, HBP1,
GOLM1, SGK1, STXBP2, SFRP1, ST6GAL1, CPS1, ITGA7, ERBB3, SOX4, EFNA1, TXNIP, RETREG1, TF, MT1F

Down-regulated or lower (86):
ACTB ADI1 ADK ALDH1A1 ALDOA ANXA2 ANXA2P2 ANXA3 ARPP19 ATP1B1 CAPNS1 CD47 CDC20 CDC42 CHAC1 CLIC3 CLTB CRYBG1 CSE1L CTSH DCLK1 DKK1 DNM1L DPYSL2 EIF1AX
EIF5A ENO1 F3 FABP5 GPI GSTP1 HBD HPGD HPRT1 ID1 IGFBP4 IGFBP6 JAG1 JPT1 KAZN KRT19 KRT6B LGALS1 LYPLA1 MAL MALL MAPK13 MMP12 MRPL12 MRPS16
MX1 MYBL2 NRIP1 OLFM4 P4HB PGAM1 PGD PHLDA1 PNP PRKCB PXMP2 PYCR1 RNH1 S100A7 S100A8 S100A9 S100P SEPHS1 SEPTIN9 SERPINB5 SFN SLC16A3 SLC25A6 SPTBN1 STAT1
TAX1BP3 TESC TFRC TPM1 TUBB UCHL1 VDAC1 WIF1 YBX1 YWHAH YWHAQ

Gene list: LJP005 BT20 24H-torin-2-10
